Triclosan_SNU-1
Homo sapiens, Harmonizome dataset Tahoe Therapeutics Tahoe 100M Perturbation Atlas

Triclosan perturbation in SNU-1 cell line (Tahoe Therapeutics)

Set type: drug perturbation
Association: gene-drug perturbation associations by differential expression of gene following drug perturbation
Measurement: gene expression by RNA-seq

Increased expression (100):
- TMSB4X (thymosin beta 4 X-linked)
- ERO1A (endoplasmic reticulum oxidoreductase 1 alpha)
- MINDY2 (MINDY lysine 48 deubiquitinase 2)
- GOLGA4 (golgin A4)
- LDHA (lactate dehydrogenase A)
- HSP90B1 (heat shock protein 90 beta family member 1)
- RNF145 (ring finger protein 145)
- TOP2A (DNA topoisomerase II alpha)
- HSP90AB1 (heat shock protein 90 alpha family class B member 1)
- ZNF292 (zinc finger protein 292)
- SMC3 (structural maintenance of chromosomes 3)
- B2M (beta-2-microglobulin)
- NAMPT (nicotinamide phosphoribosyltransferase)
- PPP2R2A (protein phosphatase 2 regulatory subunit Balpha)
- CENPF (centromere protein F)
- ENO1 (enolase 1)
- RTN4 (reticulon 4)
- PDIA3 (protein disulfide isomerase family A member 3)
- ZNF608 (zinc finger protein 608)
- HSPD1 (heat shock protein family D (Hsp60) member 1)
- PABPC1 (poly(A) binding protein cytoplasmic 1)
- UBA6 (ubiquitin like modifier activating enzyme 6)
- ADAM10 (ADAM metallopeptidase domain 10)
- EZR (ezrin)
- CCNL1 (cyclin L1)
- EIF2AK2 (eukaryotic translation initiation factor 2 alpha kinase 2)
- LUC7L3 (LUC7 like 3 pre-mRNA splicing factor)
- RBM25 (RNA binding motif protein 25)
- PLK2 (polo like kinase 2)
- CITED2 (Cbp/p300 interacting transactivator with ED-rich tail 2)
- PPP3CA (protein phosphatase 3 catalytic subunit alpha)
- SERPINB1 (serpin family B member 1)
- TXNIP (thioredoxin interacting protein)
- DSTN (destrin, actin depolymerizing factor)
- TXNRD1 (thioredoxin reductase 1)
- POTEF (POTE ankyrin domain family member F)
- PRELID2 (PRELI domain containing 2)
- GARS1 (glycyl-tRNA synthetase 1)
- ZBTB20 (zinc finger and BTB domain containing 20)
- UBXN4 (UBX domain protein 4)
- YTHDC1 (YTH N6-methyladenosine RNA binding protein C1)
- NUP58 (nucleoporin 58)
- EEF2 (eukaryotic translation elongation factor 2)
- SET (SET nuclear proto-oncogene)
- EML4 (EMAP like 4)
- NPM1 (nucleophosmin 1)
- CKAP2 (cytoskeleton associated protein 2)
- TFG (trafficking from ER to golgi regulator)
- MT2A (metallothionein 2A)
- ARRDC3 (arrestin domain containing 3)
- HMGA1 (high mobility group AT-hook 1)
- ADAM9 (ADAM metallopeptidase domain 9)
- VPS13B (vacuolar protein sorting 13 homolog B)
- FAM13A (family with sequence similarity 13 member A)
- SPRY1 (sprouty RTK signaling antagonist 1)
- PPIG (peptidylprolyl isomerase G)
- UBR5 (ubiquitin protein ligase E3 component n-recognin 5)
- PRRC2C (proline rich coiled-coil 2C)
- RPS2 (ribosomal protein S2)
- COPB1 (coat protein complex I subunit beta 1)
- KDM2A (lysine demethylase 2A)
- ARL6IP1 (ARL6 interacting reticulophagy regulator 1)
- EGLN1 (egl-9 family hypoxia inducible factor 1)
- TBC1D5 (TBC1 domain family member 5)
- PFN1 (profilin 1)
- TOP2B (DNA topoisomerase II beta)
- ITGB1 (integrin subunit beta 1)
- CNOT6L (CCR4-NOT transcription complex subunit 6 like)
- ECT2 (epithelial cell transforming 2)
- ARHGAP5 (Rho GTPase activating protein 5)
- SREK1 (splicing regulatory glutamic acid and lysine rich protein 1)
- HSPA9 (heat shock protein family A (Hsp70) member 9)
- STAT1 (signal transducer and activator of transcription 1)
- PIWIL1 (piwi like RNA-mediated gene silencing 1)
- LNPEP (leucyl and cystinyl aminopeptidase)
- TPR (translocated promoter region, nuclear basket protein)
- SERBP1 (SERPINE1 mRNA binding protein 1)
- SPRED2 (sprouty related EVH1 domain containing 2)
- BNIP3 (BCL2 interacting protein 3)
- BNIP3L (BCL2 interacting protein 3 like)
- XRN1 (5'-3' exoribonuclease 1)
- NCKAP1 (NCK associated protein 1)
- PRDX2 (peroxiredoxin 2)
- PPP1CB (protein phosphatase 1 catalytic subunit beta)
- SCAF11 (SR-related CTD associated factor 11)
- ARL4C (ARF like GTPase 4C)
- NBAS (NBAS subunit of NRZ tethering complex)
- RB1CC1 (RB1 inducible coiled-coil 1)
- MXI1 (MAX interactor 1, dimerization protein)
- CYP51A1 (cytochrome P450 family 51 subfamily A member 1)
- USP47 (ubiquitin specific peptidase 47)
- ANP32B (acidic nuclear phosphoprotein 32 family member B)
- MEF2A (myocyte enhancer factor 2A)
- TAF1D (TATA-box binding protein associated factor, RNA polymerase I subunit D)
- COG6 (component of oligomeric golgi complex 6)
- BRWD1 (bromodomain and WD repeat domain containing 1)
- PTBP2 (polypyrimidine tract binding protein 2)
- SPRY2 (sprouty RTK signaling antagonist 2)
- RNMT (RNA guanine-7 methyltransferase)
- GOLM2 (golgi membrane protein 2)

Decreased expression (100):
- CPED1 (cadherin like and PC-esterase domain containing 1)
- PTMA (prothymosin alpha)
- RBMS3 (RNA binding motif single stranded interacting protein 3)
- PDE4B (phosphodiesterase 4B)
- B3GALT1 (beta-1,3-galactosyltransferase 1)
- AHNAK (AHNAK nucleoprotein)
- FOXP1 (forkhead box P1)
- VCL (vinculin)
- RPL35A (ribosomal protein L35a)
- BMP10 (bone morphogenetic protein 10)
- EGFR (epidermal growth factor receptor)
- NBEA (neurobeachin)
- ENOX1 (ecto-NOX disulfide-thiol exchanger 1)
- IMMP2L (inner mitochondrial membrane peptidase subunit 2)
- RPL34 (ribosomal protein L34)
- DLG1 (discs large MAGUK scaffold protein 1)
- RPS25 (ribosomal protein S25)
- RPS23 (ribosomal protein S23)
- CACNB4 (calcium voltage-gated channel auxiliary subunit beta 4)
- RPLP1 (ribosomal protein lateral stalk subunit P1)
- EFNA5 (ephrin A5)
- AGAP1 (ArfGAP with GTPase domain, ankyrin repeat and PH domain 1)
- ZMYND8 (zinc finger MYND-type containing 8)
- TM4SF1 (transmembrane 4 L six family member 1)
- TPT1 (tumor protein, translationally-controlled 1)
- RPL31 (ribosomal protein L31)
- GAPDH (glyceraldehyde-3-phosphate dehydrogenase)
- RPLP2 (ribosomal protein lateral stalk subunit P2)
- RPS13 (ribosomal protein S13)
- NFIA (nuclear factor I A)
- CAMTA1 (calmodulin binding transcription activator 1)
- SLC1A3 (solute carrier family 1 member 3)
- INPP4B (inositol polyphosphate-4-phosphatase type II B)
- CRPPA (CDP-L-ribitol pyrophosphorylase A)
- GBE1 (1,4-alpha-glucan branching enzyme 1)
- NEBL (nebulette)
- MICAL2 (microtubule associated monooxygenase, calponin and LIM domain containing 2)
- RPS19 (ribosomal protein S19)
- CYB5B (cytochrome b5 type B)
- PDE7B (phosphodiesterase 7B)
- NPAS2 (neuronal PAS domain protein 2)
- RPL23 (ribosomal protein L23)
- UNC13A (unc-13 homolog A)
- NFE2L2 (NFE2 like bZIP transcription factor 2)
- RPS27A (ribosomal protein S27a)
- TAOK1 (TAO kinase 1)
- RPL37A (ribosomal protein L37a)
- RPL13A (ribosomal protein L13a)
- GPHN (gephyrin)
- CUX1 (cut like homeobox 1)
- LPP (LIM domain containing preferred translocation partner in lipoma)
- INTS6 (integrator complex subunit 6)
- RPS29 (ribosomal protein S29)
- CLIP1 (CAP-Gly domain containing linker protein 1)
- GPATCH8 (G-patch domain containing 8)
- GNB1 (G protein subunit beta 1)
- GLI2 (GLI family zinc finger 2)
- ENO2 (enolase 2)
- AEBP2 (AE binding protein 2)
- RPL19 (ribosomal protein L19)
- EPS8 (EGFR pathway substrate 8, signaling adaptor)
- RPS24 (ribosomal protein S24)
- SCD (stearoyl-CoA desaturase)
- GCNT1 (glucosaminyl (N-acetyl) transferase 1)
- TTC28 (tetratricopeptide repeat domain 28)
- BCL2 (BCL2 apoptosis regulator)
- NT5C2 (5'-nucleotidase, cytosolic II)
- RPL10A (ribosomal protein L10a)
- RPS27 (ribosomal protein S27)
- BCOR (BCL6 corepressor)
- SMYD3 (SET and MYND domain containing 3)
- CRIM1 (cysteine rich transmembrane BMP regulator 1)
- DENND1A (DENN domain containing 1A)
- LRPPRC (leucine rich pentatricopeptide repeat containing)
- RBM6 (RNA binding motif protein 6)
- RPL8 (ribosomal protein L8)
- NCOA3 (nuclear receptor coactivator 3)
- RFC3 (replication factor C subunit 3)
- ACTN4 (actinin alpha 4)
- TAS2R14 (taste 2 receptor member 14)
- RPL4 (ribosomal protein L4)
- HERC4 (HECT and RLD domain containing E3 ubiquitin protein ligase 4)
- RPL38 (ribosomal protein L38)
- S100A10 (S100 calcium binding protein A10)
- KANK1 (KN motif and ankyrin repeat domains 1)
- GSE1 (Gse1 coiled-coil protein)
- NOP56 (NOP56 ribonucleoprotein)
- TIAM2 (TIAM Rac1 associated GEF 2)
- MSRB3 (methionine sulfoxide reductase B3)
- ATP1B3 (ATPase Na+/K+ transporting subunit beta 3)
- MTHFD1L (methylenetetrahydrofolate dehydrogenase (NADP+ dependent) 1 like)
- DIP2C (DIP2 acetate--CoA ligase C (putative))
- SDK1 (sidekick cell adhesion molecule 1)
- ZEB1 (zinc finger E-box binding homeobox 1)
- ALDH1A2 (aldehyde dehydrogenase 1 family member A2)
- TAF15 (TATA-box binding protein associated factor 15)
- PRUNE2 (prune homolog 2 with BCH domain)
- INO80 (INO80 complex ATPase subunit)
- S100A9 (S100 calcium binding protein A9)
- SBF2 (SET binding factor 2)
